Set: HDDC2
Organism: Homo sapiens
Source: Harmonizome dataset CM4AI KOLF21J CRISPRi Gene Perturbation Atlas
Set type: gene perturbation
Association: gene-gene perturbation associations by differential expression of gene A following perturbation of gene B
Measurement: gene expression by RNA-seq
HD domain containing 2.  (NCBI Entrez Gene Database, 51020)

Increased expression (208):
GPR75 KLK5 PCDHA11 ZNF804B CYP4A22 APOA1 DRICH1 COL16A1 RANBP3L LRRN4CL MOV10L1 OOSP1 PTX3 ADGRE3 AKAP3 MST1 CD200R1 BCL2L15 GNRH1 LOC124903233 ITGA8 LRRN4 C14orf132 KNG1 HEATR9
CACNG1 AP5S1 SLC16A8 RP1L1 FAM167B RENBP GMFG SIX3 MS4A14 SRPX2 NDRG1 CELF3 SPINK4 BHLHE40 CX3CL1 PAX6 KCNJ9 GFAP GRIA2 KCNJ8 PBOV1 CYP4F12 AIFM3 TRIM74 BTC
NXPH3 ANKRD34A SUSD2 UCP1 LILRA6 HBA2 SCPPPQ1 VSIR PHF24 GOLGA6L7 ERVW-1 OTOF RD3 OR2T8 SRGN SPRR2F CABCOCO1 ERFE SPMIP11 THSD8 RPS21-DT REELD1 GPR15LG GLYATL1B UBE2L5
CATSPERZ GARIN1A ANO3 ADRB3 SCRT2 OR51B5 C3orf80 CLIP1 GGT5 PRB2 RAB41 ACTL8 TMEM229A TLR6 TBX3 KCND1 SH3BP1 PICALM MTMR11 GTSF1 NR0B1 CCR3 FOXI2 FAM186A TBX20
LST1 IL17REL CCDC159 EBLN1 RAD51AP2 UBQLNL TIGD3 F2RL2 TRADD ENDOU PCDHGB5 PDCD1 ANKRD62 CASS4 TBPL2 P2RX7 DCAF12L1 SLC25A52 VAV1 MAMLD1 POU2AF1 TTC9B CTSF HIGD2B CLEC1A
LRRC25 C8orf34 MYADML2 SLN ERVV-1 PRSS33 TPPP3 DRD3 DRD5 G0S2 HRCT1 SFRP4 ZEB1 TBX1 CHIT1 MB CCDC57 TGM7 GPRC5D MISP TBATA MYOZ2 KIF12 LOXL4 KIAA1755
EMCN TAS2R19 SYCE3 PPP1R3G GHRH SLC28A3 OCSTAMP MEIKIN TICAM1 ERAP2 TGM4 PMCH OC90 SCML1 ZNF524 SPTB HCN2 ZNF285 LIN28B POLG USP6NL IQCJ OR5V1 PCP4 DXO
PLEKHB2 NPAS2 CLTCL1 ITGA2 PCDH18 PPP2R5D VPS11 SUMF1 CTDP1 XPNPEP1 RARS1 RRN3 APLP1 ARHGEF7 WHAMM KIF21A COX18 KIF3B GNG11 PHETA2 H2BC21 NAA80 FILIP1 FBXL16 ADGRG5
MTMR7 GPR141 NONO ALKBH8 MTERF3 MEDAG LEFTY2 MARK4

Decreased expression (111):
COX5A, DDTL, NLRP2, STRA6, ICAM4, TOR1AIP1, ZNF324B, IDUA, CXCL14, MRPL48, BARX1, CHD1L, SUN3, LDHAL6A, CD86, ZIC1, KCNH4, FAM162A, OVCH2, SP6, CD8B, NR1I2, PRDM7, CYP2C8, FAM43A,
NIPSNAP3B, MORN5, GJA5, ERH, SNRPD2, LIME1, HDDC2, ARHGAP40, LOC124904542, TAPBPL, ASPG, TAS2R31, OPRM1, ZNF581, MYO7A, SERPINA5, SFXN3, KLK7, GRHL1, HCRTR1, DMKN, TFAP2C, VSTM4, PPIA, GRIP2,
MZT2B, GLRA2, ATP5MC1, UQCR11, FAU, GCNA, SMC1A, ANKRD29, TCP10L, FBXO16, LRRFIP1, NMRAL1, MICALL2, ZNF708, DDX17, MTSS2, NDUFB4, TAC4, GAL, FAM151B, RPLP0, HMGB1, SPMIP6, SLC26A11, SAP18,
UAP1, PCYOX1L, VAMP5, ABCA2, TRIM52, PDHB, TYW3, GGCT, SUMO4, CCT8, CD37, C2CD3, COX11, HTRA2, TCTN1, TMEM154, ECI2, FRMD5, NAB1, HLA-DPB1, FGFR4, ZNF664-RFLNA, FBXO38, CFAP20DC, STK11,
APOC1, TNPO3, CD109, OSBPL5, SLC17A5, RPL7A, UCK1, KAT2A, ARL8A, DACH1, EIF2S2
